Organism: Homo sapiens
Source: Enrichr library RNAseq Automatic GEO Signatures Human
Set type: genes differentially expressed between conditions of a GEO RNA-seq study

Up-regulated or higher (250):
MAP4K4, AMPD3, SH2B3, PCDHGC3, C5AR2, GPC4, SLC20A1, RPS6KA2, ZMPSTE24, ADAM17, SIRPA, CPD, RHOBTB3, TRPM8, TLR2, PLAUR, TPP1, GLIPR1, SORL1, BMP2K, SORT1, ERAP1, ATP2B1, ZFP36L1, EMILIN2,
CYFIP1, CYTH4, CTSH, ASAP1, DAB2, FAM20C, TNS3, CD164, FCER1G, ST8SIA4, ADAM9, CD109, CD81, ADARB1, CLTC, FMNL3, NOTCH1, CD63, MERTK, CTSC, LACC1, STK10, ACVR2A, ADGRE2, ITGB7,
MEF2A, B2M, CD22, PSAP, PLXNB2, MYO6, IFI30, TMEM106A, HMGA2, PTPRJ, MTSS1, SLC4A7, MAN1A1, ANTXR1, ATP6AP1, CTSA, PDGFA, ADAM28, CYBB, CD55, LASP1, CACNA1A, SLC23A2, ITGAX, MACF1,
PHLDA1, RASA1, ITGB5, ECM1, CNR1, TLN1, SCARB1, ITGA3, AC090094.1, HAVCR2, CD276, TUT7, ITSN1, SASH1, CAPRIN2, NOMO1, AGO2, TIMP2, ASAH1, MCL1, RCAN1, CADM1, ITGA5, SLAMF7, EMP1,
ERMP1, ENG, FAT1, CHST11, RAPGEF1, SYNE1, LGALS9, MAN2B1, LPL, PPFIBP1, HLA-E, ATP2A2, TIMP1, CEMIP2, HYOU1, PLIN2, MYO9B, TGOLN2, USP53, GSN, ANPEP, LIMS1, FTL, NRP1, ALOX5AP,
SUN1, ITM2C, RNF149, CD53, PLXDC2, EVL, NOTCH2, NPC2, FXYD5, SLC43A3, CTSB, ANTXR2, VAV3, UPP1, IFNGR1, ABCA1, PSD3, FTH1, ALCAM, CDKN1A, PTGS1, ETS1, PSEN2, TRIM2, CTSS,
PPP1R15A, LRP1, MPRIP, VASH1, HLA-A, A2M, PTPRG, MSR1, BTG1, SLC7A7, RTN4, CTSL, ITM2B, TMT1A, RESF1, ENAH, GRN, TPD52L2, GALNT2, MMP14, IGF2R, DOCK5, SPP1, SLC37A2, KIFC3,
LIPA, ZC3H12C, SCARB2, MYO1E, CD36, CTSD, BCL6, LAPTM5, ITGB2, IRGQ, FNDC3A, VIM, TMEM184C, APLP2, BCAP31, KCNN4, ARL4C, CSF1R, TMTC1, NT5DC2, OSBPL3, NT5E, RGS1, ATP6V1C2, THBS1,
NABP1, TREM2, FABP5P7, SERINC1, TMEM87B, HM13, ADAM10, ABCC3, FN1, GNS, DOCK10, PLEKHO1, DENND3, TGFBI, DYNC1H1, NOMO2, ITGB1, SQLE, ITGAM, LRP10, DUSP6, EVI2A, ATP6AP2, SLFN5, ASPH,
TGFB1, ERLIN2, CD209, ATP1B1, FMNL2, SEL1L, KLF6, SDC2, ICAM1, ITGAV, PINLYP, LAMC1, GPNMB, SIAE, TMED10, MYO5A, LPAR6, STK38L, RFX8, HS2ST1, HECA, CD163, SLC9A7, ABHD2, LAMP2

Down-regulated or lower (250):
AFF3, IRF8, LYST, HMMR, ARID2, MKI67, CA2, SLC15A2, XAF1, ZNF439, NCAPG, NUP107, HMGN1, MYO1G, MAP4K1, BAZ1A, CCNB1, CCR2, CTSG, IRAK3, RUMY2, LRRCC1, CSF3R, ADD2, BRCA1,
TOP2A, SMC4, MLC1, GEN1, NID1, CYP46A1, STING1, OTULINL, SRSF5, DUT, ST3GAL3, RUMY3, MCM4, HNRNPU, FANCI, MCM3, ZBTB18, MS4A6A, NASP, POLQ, CEP128, MCOLN2, CLSPN, TMPO, HMGB2,
SIMC1, CRLF3, ARMH1, DRC8, GSE1, CEP43, CNTRL, RASSF2, MYADM, RFC4, KNL1, SUZ12, RAB44, CASP8AP2, ANP32E, RET, HMGN2, MMS22L, ATAD2, CENPU, RASGRP2, KIF14, SYCP2L, POLE, RCSD1,
PTPRF, ATP8B4, ANKRD18A, GOLGA8Q, ZFP69, MBNL1, PHIP, RNASEH2B, ZMAT1, ZNF850, IQGAP3, NOP56, PRC1, CPAP, FDPS, RP11-632K20.7, TEC, CENPE, SRGAP2D, HAL, BUB1B, XPOT, SPAG5, NUSAP1, ANKRD36C,
ZGRF1, AK2, ANKRD36B, ZNF701, MYEF2, PBX3, NUCB2, GPCPD1, LMNB1, SERPINB2, CAPN2, INTU, LYZ, WDHD1, RNASE2, ZEB2, SESN3, ALDH1L2, FADS2, AC026150.6, SHCBP1, GINS1, TACC3, ZNF684, SRGN,
HELLS, EDEM1, GOLGA8J, NUF2, RRM2, PCSK5, KIF23, UHRF2, CMYA5, MEIOB, GOLGA8N, GOLGA8R, ZNF93, SERPINI2, DROSHA, VLDLR, MPHOSPH8, TDRD7, MSH5-SAPCD1, TENT5A, ATAD5, TCHH, SPEF2, SYNPO2, BLM,
CLTCL1, ZWINT, EXO5, CES1, ZFP36L2, WDFY2, CCDC18, CDC7, FRY, ANKRD36, CCP110, ATP8B3, SAMHD1, PARP8, HJURP, PDE7A, SATB1, RP11-632K20.2, TIMELESS, NCAPG2, AZU1, KIF22, CENPF, TPX2, MSH5,
CAT, STAG3L3, WHAMMP2, LDLR, SCLT1, TICRR, ANLN, RBL1, ZNF273, FADS1, DENND4A, LILRB4, CDC20, TARBP1, LSS, SUZ12P1, SASS6, EMB, IRF2BP2, CIT, COX20, GFI1, NCAM2, ASPM, LST1,
MYB, FCGR1BP, COL9A2, TASL, MUC1, ADGRA2, RAD54L, PPIG, SRGAP2C, PLAC8, STIL, ARHGAP11A, HMGCS1, TBC1D30, DHRS9, RP11-124L9.2, KNTC1, THSD7A, SRGAP2B, DHFR, TYMS, BAHCC1, STMN1, REXO1L1P, DPY19L2P2,
ZNF700, SENP6, FASTKD1, ITPR1, FANCA, KIF15, GPR160, CEP152, ONECUT2, CD38, MYO18A, FUT4, SKA2, CDCA7, CENPK, ARHGAP11B, CYP2C9, PRSS12, BUB1, PIWIL4, KIF2C, EZH2, RP5-862P8.2, SLFN13, FANCD2

Gene list: Differentiating Thp-1 Monocytes Macrophages GSE96800 1
Study: GSE96800
